Organism: Homo sapiens
Source: Enrichr library LINCS L1000 Chem Pert
Set type: genes differentially expressed after treatment with a drug or compound
Resource: https://clue.io/

Up-regulated or higher (75):
ABI2, ADH5, AHR, AK2, AKR1C2, ALDH1L1, ALDH4A1, ALG12, ALPG, AMDHD2, AOX1, APOBR, APOC1, APOE, ARHGAP28, ASAP3, ASMT, ASPN, BATF, BHLHE40, CBFA2T2, CCNA2, CDC20, CDH3, CDHR1,
CDK2, CEP72, CFAP45, CHRDL1, CHRNG, CIZ1, CLN5, CLTA, COL1A1, CYP2E1, CYP3A43, DCAF7, DLGAP4, DNMT3L, DSG2, EP400, FBXO11, FOXC2, FOXRED2, FRS2, GHR, GNB5, HBS1L, HEMK1, HMGXB4,
HSD17B11, HUS1, IGHM, IKBKB, IKBKE, KBTBD11, KIF18B, KLF3-AS1, KLHL9, MSH6, NAV2, NAXD, NOS3, NOTCH1, PRKAG2, PTK2B, SCCPDH, SGF29, SKIC2, SLC27A3, STK10, TAX1BP1, TRIM13, UBR7, VIPAS39

Down-regulated or lower (64):
- ABHD2 (abhydrolase domain containing 2, acylglycerol lipase)
- ACTB (actin beta)
- ADAM3A (ADAM metallopeptidase domain 3A (pseudogene))
- ADAM5 (ADAM metallopeptidase domain 5 (pseudogene))
- AGRN (agrin)
- ALPL (alkaline phosphatase, biomineralization associated)
- AMD1 (adenosylmethionine decarboxylase 1)
- ANKRD36BP2 (ankyrin repeat domain 36B pseudogene 2)
- ARL1 (ARF like GTPase 1)
- ASS1 (argininosuccinate synthase 1)
- ATP8B4 (ATPase phospholipid transporting 8B4 (putative))
- AVEN (apoptosis and caspase activation inhibitor)
- AXIN1 (axin 1)
- BABAM2 (BRISC and BRCA1 A complex member 2)
- BAD (BCL2 associated agonist of cell death)
- BTC (betacellulin)
- C2CD2 (C2 calcium dependent domain containing 2)
- CACNA1I (calcium voltage-gated channel subunit alpha1 I)
- CACNB1 (calcium voltage-gated channel auxiliary subunit beta 1)
- CALCRL (calcitonin receptor like receptor)
- CALU (calumenin)
- CDC16 (cell division cycle 16)
- CDKL5 (cyclin dependent kinase like 5)
- CENPA (centromere protein A)
- CES3 (carboxylesterase 3)
- CHD8 (chromodomain helicase DNA binding protein 8)
- CNGB3 (cyclic nucleotide gated channel subunit beta 3)
- COA1 (cytochrome c oxidase assembly factor 1)
- CYTH1 (cytohesin 1)
- DAXX (death domain associated protein)
- DCAKD (dephospho-CoA kinase domain containing)
- DEGS1 (delta 4-desaturase, sphingolipid 1)
- DPF2 (double PHD fingers 2)
- DRD1 (dopamine receptor D1)
- DUSP3 (dual specificity phosphatase 3)
- EED (embryonic ectoderm development)
- EGFR (epidermal growth factor receptor)
- EPHA4 (EPH receptor A4)
- ESS2 (ess-2 spliceosome associated protein)
- FERMT2 (FERM domain containing kindlin 2)
- FLAD1 (flavin adenine dinucleotide synthetase 1)
- FMO2 (flavin containing dimethylaniline monoxygenase 2)
- FOLH1 (folate hydrolase 1)
- FZD7 (frizzled class receptor 7)
- GABRG2 (gamma-aminobutyric acid type A receptor subunit gamma2)
- GABRR2 (gamma-aminobutyric acid type A receptor subunit rho2)
- GFI1B (growth factor independent 1B transcriptional repressor)
- GNB3 (G protein subunit beta 3)
- GPLD1 (glycosylphosphatidylinositol specific phospholipase D1)
- GRK3 (G protein-coupled receptor kinase 3)
- GTF2A1 (general transcription factor IIA subunit 1)
- HNRNPL (heterogeneous nuclear ribonucleoprotein L)
- LAGE3 (L antigen family member 3)
- LSR (lipolysis stimulated lipoprotein receptor)
- MAPK13 (mitogen-activated protein kinase 13)
- MYL9 (myosin light chain 9)
- NALF2 (NALCN channel auxiliary factor 2)
- NENF (neudesin neurotrophic factor)
- STAT5B (signal transducer and activator of transcription 5B)
- TIMM17B (translocase of inner mitochondrial membrane 17B)
- TOR1A (torsin family 1 member A)
- WASF3 (WASP family member 3)
- ZC2HC1C (zinc finger C2HC-type containing 1C)
- ZNF862 (zinc finger protein 862)

Set: CPC006 A549 24H-BRD-A18763547-10.0
